Organism: Homo sapiens
Source: Harmonizome dataset Tahoe Therapeutics Tahoe 100M Perturbation Atlas
Set type: drug perturbation
Association: gene-drug perturbation associations by differential expression of gene following drug perturbation
Measurement: gene expression by RNA-seq

Increased expression (100):
- VCL (vinculin)
- ERRFI1 (ERBB receptor feedback inhibitor 1)
- ACTN4 (actinin alpha 4)
- MYH9 (myosin heavy chain 9)
- SMAD3 (SMAD family member 3)
- ZFP36 (ZFP36 zinc finger CCCH-type)
- ITGB1 (integrin subunit beta 1)
- WWTR1 (WW domain containing transcription regulator 1)
- SEPTIN9 (septin 9)
- SUPT5H (SPT5 homolog, DSIF elongation factor subunit)
- HNRNPA2B1 (heterogeneous nuclear ribonucleoprotein A2/B1)
- SEMA4B (semaphorin 4B)
- SCD (stearoyl-CoA desaturase)
- MCL1 (MCL1 apoptosis regulator, BCL2 family member)
- ARRDC3 (arrestin domain containing 3)
- AHNAK (AHNAK nucleoprotein)
- SPRED2 (sprouty related EVH1 domain containing 2)
- PLEKHG2 (pleckstrin homology and RhoGEF domain containing G2)
- SLC4A7 (solute carrier family 4 member 7)
- SAMD4B (sterile alpha motif domain containing 4B)
- GCNT2 (glucosaminyl (N-acetyl) transferase 2 (I blood group))
- BIRC2 (baculoviral IAP repeat containing 2)
- VMP1 (vacuole membrane protein 1)
- CSNK1A1 (casein kinase 1 alpha 1)
- ANLN (anillin, actin binding protein)
- HUWE1 (HECT, UBA and WWE domain containing E3 ubiquitin protein ligase 1)
- UBC (ubiquitin C)
- DGKD (diacylglycerol kinase delta)
- EEF2 (eukaryotic translation elongation factor 2)
- ITGA2 (integrin subunit alpha 2)
- KLF7 (KLF transcription factor 7)
- TBC1D8 (TBC1 domain family member 8)
- ELL2 (elongation factor for RNA polymerase II 2)
- APP (amyloid beta precursor protein)
- AP2B1 (adaptor related protein complex 2 subunit beta 1)
- RPL3 (ribosomal protein L3)
- JMJD1C (jumonji domain containing 1C)
- AHNAK2 (AHNAK nucleoprotein 2)
- TMEM41B (transmembrane protein 41B)
- PLEC (plectin)
- TRIO (trio Rho guanine nucleotide exchange factor)
- TXNRD1 (thioredoxin reductase 1)
- AFDN (afadin, adherens junction formation factor)
- DSCAM (DS cell adhesion molecule)
- TM4SF1 (transmembrane 4 L six family member 1)
- RPL4 (ribosomal protein L4)
- STAT3 (signal transducer and activator of transcription 3)
- SPTBN1 (spectrin beta, non-erythrocytic 1)
- NCEH1 (neutral cholesterol ester hydrolase 1)
- ATP13A3 (ATPase 13A3)
- ADGRG6 (adhesion G protein-coupled receptor G6)
- SPAG9 (sperm associated antigen 9)
- RERE (arginine-glutamic acid dipeptide repeats)
- ITGAV (integrin subunit alpha V)
- ASPH (aspartate beta-hydroxylase)
- PAF1 (PAF1 component of Paf1/RNA polymerase II complex)
- ELOVL5 (ELOVL fatty acid elongase 5)
- OGA (O-GlcNAcase)
- DHFR (dihydrofolate reductase)
- MACF1 (microtubule actin crosslinking factor 1)
- ANXA2 (annexin A2)
- SMYD3 (SET and MYND domain containing 3)
- MARCHF6 (membrane associated ring-CH-type finger 6)
- MKI67 (marker of proliferation Ki-67)
- CTNND1 (catenin delta 1)
- FLNA (filamin A)
- GPRC5A (G protein-coupled receptor class C group 5 member A)
- YWHAQ (tyrosine 3-monooxygenase/tryptophan 5-monooxygenase activation protein theta)
- HIVEP2 (HIVEP zinc finger 2)
- FOXO3 (forkhead box O3)
- PRELID2 (PRELI domain containing 2)
- MED13L (mediator complex subunit 13L)
- ECT2 (epithelial cell transforming 2)
- CA8 (carbonic anhydrase 8 (inactive))
- APLP2 (amyloid beta precursor like protein 2)
- CD59 (CD59 molecule (CD59 blood group))
- EEF1A1 (eukaryotic translation elongation factor 1 alpha 1)
- ARHGEF12 (Rho guanine nucleotide exchange factor 12)
- CRIM1 (cysteine rich transmembrane BMP regulator 1)
- BMP6 (bone morphogenetic protein 6)
- SERINC1 (serine incorporator 1)
- SPATS2L (spermatogenesis associated serine rich 2 like)
- TRIP12 (thyroid hormone receptor interactor 12)
- KDM3A (lysine demethylase 3A)
- NCKAP1 (NCK associated protein 1)
- MYOF (myoferlin)
- ITPRID2 (ITPR interacting domain containing 2)
- SEPTIN10 (septin 10)
- DDAH1 (dimethylarginine dimethylaminohydrolase 1)
- ANO6 (anoctamin 6)
- CD164 (CD164 molecule)
- PICALM (phosphatidylinositol binding clathrin assembly protein)
- ZNF217 (zinc finger protein 217)
- BMAL2 (basic helix-loop-helix ARNT like 2)
- NUP98 (nucleoporin 98 and 96 precursor)
- DYNC1H1 (dynein cytoplasmic 1 heavy chain 1)
- ICAM1 (intercellular adhesion molecule 1)
- PPP3CA (protein phosphatase 3 catalytic subunit alpha)
- SMURF1 (SMAD specific E3 ubiquitin protein ligase 1)
- ACTR3 (actin related protein 3)

Decreased expression (100):
RPS16, VIM, GAPDH, PTMA, SERPINE1, HSP90B1, TMSB10, RPL35A, RPLP1, RPLP2, FTL, RPS12, RPS8, RPL37A, MT2A, S100A6, RPS6, HSPA5, FBL, RPS3, UACA, RPLP0, AKAP12, HSP90AA1, PFN1,
RPS25, RPS17, RPS24, RPL26, RPS19, RPL12, EIF1, ACTG1, TPT1, RPL9, RPS14, RPL11, RPS27A, RPL31, RPL28, RPL34, HMGA1, RPS13, RPS5, P4HB, GNAS, SEPTIN7, PABPC1, RPL36A, EIF3K,
EIF5B, RPL36, CTSD, PDIA3, GARS1, RPS27, TAX1BP1, IFITM3, KTN1, WSB1, RPS29, HLA-B, RPL19, HMGB1, RPL37, RPS21, LGALS1, HSPG2, RPS23, RPS20, RPL30, PTP4A2, RPL38, KPNB1, MAP1B,
CBX3, RPL17-C18orf32, RPS10, RPL23, VDAC1, RPL35, EGFR, RPL27A, TANC2, S100A9, UQCRB, ASTN2, MYADM, RPL5, RPS2, THOC2, SERBP1, NAP1L1, GOLGA4, ANKRD12, MYL12A, RPS28, PSMA7, RPL39, RPL32

Gene set: Imiquimod (hydrochloride)_PANC-1
Imiquimod (hydrochloride) perturbation in PANC-1 cell line (Tahoe Therapeutics)
